CPC006 A375 24H-ver155008-11.1
Homo sapiens, Enrichr library LINCS L1000 Chem Pert

Set type: genes differentially expressed after treatment with a drug or compound
Resource: https://clue.io/

Up-regulated or higher (100):
ARID4B, DOCK10, KRT31, PRCP, APOE, CDC27, MPP3, ITM2B, ZZEF1, C11orf71, CHD8, CTSS, NR1H2, ASRGL1, UBQLN2, ZNHIT1, DDB2, FBXO9, ZZZ3, ITGBL1, ZNF93, GABPB1, PRDM2, WSB2, FOXC2,
KLHL26, HEMK1, PIP4K2A, CDH3, EI24, PTMA, PKP3, KLHL20, PKLR, CBLL1, C2CD5, IGHM, ABCE1, H1-10, CDHR1, EN1, DUSP22, REEP4, TRAM2, CUL4B, APOOL, ZNRF4, CCDC59, ARHGAP35, DRG2,
AP3B1, ZNF839, ABI2, TBC1D1, SNCA, ZRSR2, ZNF84, PPP1R7, JPT2, AMDHD2, WIPI1, DGCR11, CYTH1, CCDC30, SHB, DRD2, CD44, ZPBP, PPP2R3B, ELAC2, COPS7B, WNT7A, HNF4G, POLR1HASP, HOMER2,
XBP1, ASCC3, KCND2, BCLAF1, NR0B1, CADM3, KCND3, GRID2, SMYD3, NPR1, ZSCAN12, ERLIN1, SLC27A3, NABP1, LAP3, CDC14A, ATP2B3, ZP2, CACNG4, FAM13B, KIF18B, UTP14A, CCL25, ARHGAP33, CYP2E1

Down-regulated or lower (89):
- AHCYL2 (adenosylhomocysteinase like 2)
- EML3 (EMAP like 3)
- HMGCS1 (3-hydroxy-3-methylglutaryl-CoA synthase 1)
- CD93 (CD93 molecule)
- COL10A1 (collagen type X alpha 1 chain)
- BICD2 (BICD cargo adaptor 2)
- ARHGAP22 (Rho GTPase activating protein 22)
- GHR (growth hormone receptor)
- HES1 (hes family bHLH transcription factor 1)
- APMAP (adipocyte plasma membrane associated protein)
- RUVBL1 (RuvB like AAA ATPase 1)
- GHRHR (growth hormone releasing hormone receptor)
- ZWILCH (zwilch kinetochore protein)
- CDK16 (cyclin dependent kinase 16)
- ATP9A (ATPase phospholipid transporting 9A)
- ACSBG1 (acyl-CoA synthetase bubblegum family member 1)
- HFE (homeostatic iron regulator)
- HLTF (helicase like transcription factor)
- TRAM2 (translocation associated membrane protein 2)
- ADRB2 (adrenoceptor beta 2)
- ERAL1 (Era like 12S mitochondrial rRNA chaperone 1)
- LAMA3 (laminin subunit alpha 3)
- AQP1 (aquaporin 1 (Colton blood group))
- CEP135 (centrosomal protein 135)
- CHMP6 (charged multivesicular body protein 6)
- DICER1 (dicer 1, ribonuclease III)
- GOLGA2 (golgin A2)
- FOLH1 (folate hydrolase 1)
- GAPDH (glyceraldehyde-3-phosphate dehydrogenase)
- ANXA2P2 (annexin A2 pseudogene 2)
- ENPP1 (ectonucleotide pyrophosphatase/phosphodiesterase 1)
- COL11A2 (collagen type XI alpha 2 chain)
- H2BC8 (H2B clustered histone 8)
- RNH1 (ribonuclease/angiogenin inhibitor 1)
- MBTPS1 (membrane bound transcription factor peptidase, site 1)
- GPX7 (glutathione peroxidase 7)
- GRN (granulin precursor)
- CALR (calreticulin)
- FAM13A (family with sequence similarity 13 member A)
- HLA-DRA (major histocompatibility complex, class II, DR alpha)
- GPRASP3 (G protein-coupled receptor associated sorting protein family member 3)
- GCAT (glycine C-acetyltransferase)
- ARHGAP26 (Rho GTPase activating protein 26)
- ARMC9 (armadillo repeat containing 9)
- RNMT (RNA guanine-7 methyltransferase)
- LINC01565 (long independently transcribed non-coding RNA 1565)
- DAG1 (dystroglycan 1)
- CENPC (centromere protein C)
- ADAR (adenosine deaminase RNA specific)
- EHD1 (EH domain containing 1)
- C19orf53 (chromosome 19 open reading frame 53)
- ARL1 (ARF like GTPase 1)
- CYP2C9 (cytochrome P450 family 2 subfamily C member 9)
- RETREG2 (reticulophagy regulator family member 2)
- ARMCX5 (armadillo repeat containing X-linked 5)
- HCN2 (hyperpolarization activated cyclic nucleotide gated potassium and sodium channel 2)
- BABAM2 (BRISC and BRCA1 A complex member 2)
- PRR5 (proline rich 5)
- COL4A3 (collagen type IV alpha 3 chain)
- CPNE6 (copine 6)
- PTPN1 (protein tyrosine phosphatase non-receptor type 1)
- ALOX12B (arachidonate 12-lipoxygenase, 12R type)
- ANO10 (anoctamin 10)
- ALOX12 (arachidonate 12-lipoxygenase, 12S type)
- ZXDC (ZXD family zinc finger C)
- CHMP1B (charged multivesicular body protein 1B)
- DNAJC1 (DnaJ heat shock protein family (Hsp40) member C1)
- GM2A (ganglioside GM2 activator)
- HLA-DMA (major histocompatibility complex, class II, DM alpha)
- ARHGAP19 (Rho GTPase activating protein 19)
- DCK (deoxycytidine kinase)
- CASK (calcium/calmodulin dependent serine protein kinase)
- CNOT4 (CCR4-NOT transcription complex subunit 4)
- OGDH (oxoglutarate dehydrogenase)
- AP1M2 (adaptor related protein complex 1 subunit mu 2)
- CACNB1 (calcium voltage-gated channel auxiliary subunit beta 1)
- CDKN2D (cyclin dependent kinase inhibitor 2D)
- CDC14B (cell division cycle 14B)
- GJB5 (gap junction protein beta 5)
- TMEM230 (transmembrane protein 230)
- NPRL2 (NPR2 like, GATOR1 complex subunit)
- HLF (HLF transcription factor, PAR bZIP family member)
- PTPRC (protein tyrosine phosphatase receptor type C)
- VPS39 (VPS39 subunit of HOPS complex)
- CDC40 (cell division cycle 40)
- GH1 (growth hormone 1)
- ATP6V1D (ATPase H+ transporting V1 subunit D)
- CADM4 (cell adhesion molecule 4)
- EPHA3 (EPH receptor A3)
